Organism: Homo sapiens
Source: Enrichr library LINCS L1000 Chem Pert
Set type: genes differentially expressed after treatment with a drug or compound
Resource: https://clue.io/

Up-regulated or higher (72):
- HPGD (15-hydroxyprostaglandin dehydrogenase)
- DHCR7 (7-dehydrocholesterol reductase)
- STAG2 (STAG2 cohesin complex component)
- TCTN1 (tectonic family member 1)
- SERPINI1 (serpin family I member 1)
- OAS3 (2'-5'-oligoadenylate synthetase 3)
- EMP3 (epithelial membrane protein 3 (MAM blood group))
- ERBB2 (erb-b2 receptor tyrosine kinase 2)
- OAS1 (2'-5'-oligoadenylate synthetase 1)
- CAMKK2 (calcium/calmodulin dependent protein kinase kinase 2)
- PRNP (prion protein (Kanno blood group))
- BEX1 (brain expressed X-linked 1)
- SLC6A8 (solute carrier family 6 member 8)
- TTC3 (tetratricopeptide repeat domain 3)
- CHI3L1 (chitinase 3 like 1)
- TNFAIP6 (TNF alpha induced protein 6)
- OASL (2'-5'-oligoadenylate synthetase like)
- GAS1 (growth arrest specific 1)
- SFTPB (surfactant protein B)
- CEACAM6 (CEA cell adhesion molecule 6)
- NEFL (neurofilament light chain)
- TUSC3 (tumor suppressor candidate 3)
- NSDHL (NAD(P) dependent 3-beta-hydroxysteroid dehydrogenase NSDHL)
- IFIT1 (interferon induced protein with tetratricopeptide repeats 1)
- IFI44 (interferon induced protein 44)
- TM9SF3 (transmembrane 9 superfamily member 3)
- IDI1 (isopentenyl-diphosphate delta isomerase 1)
- HLA-B (major histocompatibility complex, class I, B)
- IFI27 (interferon alpha inducible protein 27)
- SPP1 (secreted phosphoprotein 1)
- PTPN13 (protein tyrosine phosphatase non-receptor type 13)
- DHCR24 (24-dehydrocholesterol reductase)
- MX2 (MX dynamin like GTPase 2)
- CLU (clusterin)
- ZDHHC11 (zDHHC palmitoyltransferase 11)
- IFI44L (interferon induced protein 44 like)
- IRF9 (interferon regulatory factor 9)
- CXCL10 (C-X-C motif chemokine ligand 10)
- LY6E (lymphocyte antigen 6 family member E)
- CYP3A5 (cytochrome P450 family 3 subfamily A member 5)
- ENO2 (enolase 2)
- RSAD2 (radical S-adenosyl methionine domain containing 2)
- FMR1 (fragile X messenger ribonucleoprotein 1)
- IFIH1 (interferon induced with helicase C domain 1)
- HLA-DRB1 (major histocompatibility complex, class II, DR beta 1)
- FDPS (farnesyl diphosphate synthase)
- TMEM45A (transmembrane protein 45A)
- FDFT1 (farnesyl-diphosphate farnesyltransferase 1)
- HERC6 (HECT and RLD domain containing E3 ubiquitin protein ligase family member 6)
- OAS2 (2'-5'-oligoadenylate synthetase 2)
- STXBP1 (syntaxin binding protein 1)
- WDTC1 (WD and tetratricopeptide repeats 1)
- HLA-C (major histocompatibility complex, class I, C)
- CERS2 (ceramide synthase 2)
- SQLE (squalene epoxidase)
- SLC25A1 (solute carrier family 25 member 1)
- NR1H2 (nuclear receptor subfamily 1 group H member 2)
- NAPA (NSF attachment protein alpha)
- PSMB9 (proteasome 20S subunit beta 9)
- STAT1 (signal transducer and activator of transcription 1)
- EFNA1 (ephrin A1)
- IFIT3 (interferon induced protein with tetratricopeptide repeats 3)
- XIST (X inactive specific transcript)
- HLA-F (major histocompatibility complex, class I, F)
- DAPK1 (death associated protein kinase 1)
- GPNMB (glycoprotein nmb)
- UBE2S (ubiquitin conjugating enzyme E2 S)
- MX1 (MX dynamin like GTPase 1)
- ZNF331 (zinc finger protein 331)
- HMGCR (3-hydroxy-3-methylglutaryl-CoA reductase)
- LDLR (low density lipoprotein receptor)
- SCD (stearoyl-CoA desaturase)

Down-regulated or lower (52):
BZW2 C3 CD24 CFD CHD7 CXCL12 DEPTOR DERA EDN1 EPHB2 FABP4 FABP5 FHL1 GNG11 HBB HEBP2 IGFBP3 IGFBP4 IGFBP5 IGHM JCHAIN LCN2 LEF1 LOC100505650 MAPKAPK5
MID1 MLPH MYB MYC NEDD9 NID2 PEG10 PLA2G2A PRPF4 RRP12 S100P SCNN1A SERPINE1 SLC35F2 SPRY1 SST TCF4 TFF3 TGFBI TGFBR2 TIMM9 TNIP1 TRIL TSPAN13 TSPAN7
VWF ZEB1

Gene set: LJP009 HA1E 24H-serdemetan-10
